# BRD-A23637604_oxymetholone_VCAP_6.0_h_10.0_um

Organism: Homo sapiens
Source: Harmonizome dataset LINCS L1000 CMAP Signatures of Differentially Expressed Genes for Small Molecules
Set type: small molecule perturbation
Association: gene-small molecule associations by differential expression of gene following small molecule perturbation
Measurement: gene expression by L1000 assay

Increased expression (30):
1060P11.3 ADD3 CARMIL1 CD24 COMP DST EDEM1 ENPP1 FAM107A FBXO21 FGFR3 FKBP5 FN1 GALNT6 GDPD5 GLIPR1 GLUL IGKC KRT19 LAPTM4B MIR22HG PDCD4 SCGB2A2 SCNN1A SERPINA1
SLC20A1 SLC26A2 SYBU TIPARP TNFAIP3

Decreased expression (18):
ACSL1 BCHE CCND1 CDK19 EPS8 FBL HMG20B HOPX IGFBP3 MYC NID2 P4HTM PFKM RPL31 SFTPA2 SPRY1 STEAP1 TIMM9
